Prestwick-983-7480
Homo sapiens, Harmonizome dataset CMAP Signatures of Differentially Expressed Genes for Small Molecules

Set type: small molecule perturbation
Association: gene-small molecule associations by differential expression of gene following small molecule perturbation
Measurement: gene expression by microarray

Increased expression (98):
- POFUT1 (protein O-fucosyltransferase 1)
- FGFR2 (fibroblast growth factor receptor 2)
- ITPR3 (inositol 1,4,5-trisphosphate receptor type 3)
- ETNK2 (ethanolamine kinase 2)
- THBS3 (thrombospondin 3)
- SZT2 (SZT2 subunit of KICSTOR complex)
- KATNB1 (katanin regulatory subunit B1)
- MDM4 (MDM4 regulator of p53)
- RREB1 (ras responsive element binding protein 1)
- TLE4 (TLE family member 4, transcriptional corepressor)
- CCDC25 (coiled-coil domain containing 25)
- MAP4 (microtubule associated protein 4)
- PLPPR2 (phospholipid phosphatase related 2)
- LOC399491
- BAHCC1 (BAH domain and coiled-coil containing 1)
- IL22RA1 (interleukin 22 receptor subunit alpha 1)
- ZNF484 (zinc finger protein 484)
- RECQL5 (RecQ like helicase 5)
- MRNIP (MRN complex interacting protein)
- H1-5 (H1.5 linker histone, cluster member)
- CLMN (calmin)
- LRRC37A3 (leucine rich repeat containing 37 member A3)
- SH2D1A (SH2 domain containing 1A)
- TAF9B (TATA-box binding protein associated factor 9b)
- CDK13 (cyclin dependent kinase 13)
- PDCD6 (programmed cell death 6)
- MMP3 (matrix metallopeptidase 3)
- STS (steroid sulfatase)
- CYP3A4 (cytochrome P450 family 3 subfamily A member 4)
- CEP97 (centrosomal protein 97)
- PSMD9 (proteasome 26S subunit, non-ATPase 9)
- KCNG1 (potassium voltage-gated channel modifier subfamily G member 1)
- SEMA6A (semaphorin 6A)
- NAAA (N-acylethanolamine acid amidase)
- TBX19 (T-box transcription factor 19)
- IL11 (interleukin 11)
- GRTP1 (growth hormone regulated TBC protein 1)
- IRS2 (insulin receptor substrate 2)
- ABCC3 (ATP binding cassette subfamily C member 3)
- CST6 (cystatin E/M)
- NDRG4 (NDRG family member 4)
- WDTC1 (WD and tetratricopeptide repeats 1)
- KDM5D (lysine demethylase 5D)
- KLF2 (KLF transcription factor 2)
- ACADS (acyl-CoA dehydrogenase short chain)
- ALDH4A1 (aldehyde dehydrogenase 4 family member A1)
- RHBDD3 (rhomboid domain containing 3)
- USP19 (ubiquitin specific peptidase 19)
- MYL4 (myosin light chain 4)
- RAB30 (RAB30, member RAS oncogene family)
- AQP3 (aquaporin 3 (Gill blood group))
- TTLL3 (tubulin tyrosine ligase like 3)
- SUGP1 (SURP and G-patch domain containing 1)
- FGF6 (fibroblast growth factor 6)
- TP63 (tumor protein p63)
- STAT5B (signal transducer and activator of transcription 5B)
- TNFRSF25 (TNF receptor superfamily member 25)
- STX7 (syntaxin 7)
- IKBKB (inhibitor of nuclear factor kappa B kinase subunit beta)
- ITPK1 (inositol-tetrakisphosphate 1-kinase)
- MYOF (myoferlin)
- TBC1D5 (TBC1 domain family member 5)
- ALAS1 (5'-aminolevulinate synthase 1)
- KLF6 (KLF transcription factor 6)
- MAP3K6 (mitogen-activated protein kinase kinase kinase 6)
- MAP3K9 (mitogen-activated protein kinase kinase kinase 9)
- SNHG3 (small nucleolar RNA host gene 3)
- EVA1B (eva-1 homolog B)
- S100A8 (S100 calcium binding protein A8)
- PRPH (peripherin)
- FGD1 (FYVE, RhoGEF and PH domain containing 1)
- CREM (cAMP responsive element modulator)
- PRKAR1B (protein kinase cAMP-dependent type I regulatory subunit beta)
- SEMA3B (semaphorin 3B)
- RNF39 (ring finger protein 39)
- GID4 (GID complex subunit 4 homolog)
- PLEKHO2 (pleckstrin homology domain containing O2)
- TIMM50 (translocase of inner mitochondrial membrane 50)
- MAGEA3 (MAGE family member A3)
- RBCK1 (RANBP2-type and C3HC4-type zinc finger containing 1)
- CRTC1 (CREB regulated transcription coactivator 1)
- TRAK1 (trafficking kinesin protein 1)
- NELL2 (neural EGFL like 2)
- EGFL7 (EGF like domain multiple 7)
- PTAFR (platelet activating factor receptor)
- RPS6KA2 (ribosomal protein S6 kinase A2)
- ARID3B (AT-rich interaction domain 3B)
- E2F1 (E2F transcription factor 1)
- ZBED1 (zinc finger BED-type containing 1)
- FZR1 (fizzy and cell division cycle 20 related 1)
- UBE3B (ubiquitin protein ligase E3B)
- PLCB3 (phospholipase C beta 3)
- PML (PML nuclear body scaffold)
- OAS3 (2'-5'-oligoadenylate synthetase 3)
- PCDHGA3 (protocadherin gamma subfamily A, 3)
- CHRNB2 (cholinergic receptor nicotinic beta 2 subunit)
- SNHG14 (small nucleolar RNA host gene 14)
- HYI (hydroxypyruvate isomerase (putative))

Decreased expression (95):
USB1, SLC27A6, ATP8B2, MTNAP1, DDIT3, BAGE, DNMT3A, BCORL1, ZNF778, NUDT13, TSSC4, CCDC85C, ITPKC, TRAPPC14, PLA2G15, KREMEN2, TRMT2A, EDEM1, LINC03124, BCAS1, DGKE, ZSCAN9, LPXN, DNAJA4, HLA-J,
TRAPPC11, METTL25B, HEY2, EFNA3, VEGFC, HMOX1, SIGLEC15, RFTN1, MINDY1, THRAP3, LTBP2, CCDC9, GPR27, DCAF13, USP18, TPST1, BPGM, MAPK12, FILIP1L, AFF4, SHPK, RASSF8, TOP6BL, ALG12, KLF3,
CTNNBIP1, CRYBG3, CAPRIN2, GMIP, ABHD18, ITGA3, MEIS2, MRM1, NDE1, LGALS4, MRPL52, OSMR, NT5DC3, RECQL4, PIGZ, PGR, TMPRSS4, FRAT1, SND1-IT1, RNASEL, PARP12, IFT140, BCL11B, TWSG1, GNB1L,
SLC7A2, CBX8, GLB1L2, H2AC18, PACS1, HS3ST3A1, ODF2, TRAF5, VASP, DSE, BAG4, CHKB, ZSCAN26, UNC119, BICD1, MAP3K1, CDK5, C5, FSD1, TMSB15A
